# A549 BARASERTIB 10UM 24H

Organism: Homo sapiens
Source: Enrichr library Sciplex Drug Perturbation Signatures 2025
Set type: genes differentially expressed after treatment with a drug or compound
Resource: https://jaspar.elixir.no/

Up-regulated or higher (499):
SUMF2 GRAMD1B MPZL1 SMAGP NIPSNAP1 ABTB3 SECISBP2 BCL2L1 EPB41L1 PIGT MDM2 ABCC4 NOVA1 ALDH1A1 GIT2 SFSWAP IGF1R CHORDC1 EYA4 ARHGAP24 STAU2 EPS8 MACF1 ITM2B CLTB
DNMBP NFAT5 NEBL CDC50A ZBTB44 NCOA3 ITFG1 INTS8 SH3PXD2A TNFRSF10B ACTN4 NT5C2 INPP4B MAP7 CDR2 KLHDC10 GPC1 SMAD6 CPPED1 MARK3 UBE2B PPP1R12B KANK1 RORA RCOR3
NT5DC1 RPL12 CSGALNACT1 SLIT3 TRAPPC1 S100A10 NAA35 UBE2L3 TOP2B TMEM131 TBC1D5 HSD17B14 NAMPT GPR39 DOCK9 NRCAM AGTRAP UBP1 MBNL1 RMDN1 NDUFAF6 ATG2B BOD1L1 HMGCR ATP2B1
INTS4 KIF13A KDELR1 ANXA4 B4GALT4 KRT81 ST3GAL1 STK38 TMEM156 KDM4B GANC MGST3 LRMDA B4GALT5 MEGF9 ICE1 IGFBP6 DENND5B DLG1 S100A4 CDC42SE2 CYB5B ACER2 FBXL20 ZSWIM6
LPIN1 FBXO22 IQSEC2 TNFAIP8 SLC39A11 ACSL3 PPP1R9A CORO1C AKR1C1 TM4SF1 ZSCAN5A ZDHHC5 UBE4B SULF2 PTGES3 SLC6A6 ITGAV VPS13B SIPA1L3 DDB2 HSPA4 MYO1E RHOQ RILPL1 NUDT9
PLA2G4A PLA2R1 HORMAD1 SRGAP2 CNOT2 ASXL2 SYT1 PLS3 CTTNBP2NL ZNFX1 FBXL2 ERC2 CNTN1 FER ATXN7L1 VAV3 SERPINE1 HMGCS1 NT5DC3 TOM1L2 ACACA MMP24 GALNT10 ZYG11B DST
GSN NDUFS4 RPS27L PRSS23 CUEDC1 HS2ST1 CASK ATXN10 TIGAR LY6E CLEC16A RPL38 DIS3L TSC1 KIF3C WDR26 ADAM10 RPS21 CLHC1 UGDH ANXA8L1 CAV1 TAF3 ATF7IP2 RALA
FAM222B BAX IGSF11 DGKG SRPK2 THSD4 AKR1C3 G6PC3 MYO10 SMIM14 RBM47 COQ10B VMP1 EIF5B RPS18 RPS19 FADS2 TNFRSF10A ZNF780B YAF2 TAF12 BICC1 CST3 SIL1 TM4SF20
KIF21A MRTFA OSBPL1A TSLIG1 RCOR1 P3H2 ITGA6 C1RL MBOAT7 EPAS1 AMIGO2 TMED4 DKK1 PITPNM2 SPTAN1 RBFOX3 TPCN1 METAP1D PROCR TMEM65 PRAG1 USP8 ZC3H13 SH3D19 EIF4G3
ASPH PALLD MINK1 SERPINE2 PTK2 UCHL1 MRPS25 UBL3 ESYT2 IMMP2L PTPRM TNS3 ABCC2 SREBF1 LCOR GCNT2 ZMYND8 RTF2 FBXL17 SLX4IP BASP1 ATP1B3 PUM2 CLCF1 GCLM
GCNT3 ZCCHC10 IFT74 UEVLD DOCK5 LDLR VPS41 POC1B EPRS1 RBCK1 KIAA0319L ACACB SUGP2 SINHCAF MIB1 ARHGAP18 PRKX TGM2 RPS17 SLC30A6 TMC7 GOLGA3 SLC25A17 CHD9 ETV6
FGD6 METTL2A RAB2A ZNF217 NRDC TGIF1 VEZF1 CDK6 MGST1 NEDD9 PHLDA3 IFT81 TUT7 NPRL3 RAB14 MKNK2 IKBIP KMT2E MSI2 UBR5 AKR1B1 SEMA3C FNDC3A PTEN MAML3
AKR1B10 SCN9A NPAS2 SLC35B4 IREB2 DBI STOM LIMA1 ROBO1 MPG KCTD9 PCLO GPRC5A ENAH WASL NQO2 IRF2BPL NEDD8 UBL4A MTX2 RAB10 ALKBH8 PIK3C2A VPS13C PHACTR4
RSL24D1 RAPGEF2 MAP1B DENR DAGLB PDZD8 MFHAS1 APP EPB41 BAZ2B CEACAM19 AGFG1 TOP1 KANTR NRG1 FASN NFIB PIR RANBP10 ASCC3 PLCB4 EPHX1 TMOD3 FAT1 ITGB5
PCM1 PAPPA TGFB2 ASAP1 PPP2R5C FOXK1 JUP PDK4 USF3 YTHDF3 LMBR1 RBMS1 ASTN2 MKLN1 LRP10 FDFT1 PDE4D ARL15 COX6A1 EREG TP53BP1 FBXW7 AVEN AFF4 GRB14
TKT FRS2 LARGE1 MBNL2 STX8 ALDH3A1 TMEM258 FBXL5 FLNB ARID4A TMEM41B NAV3 CCDC124 BMPR2 RPL27A GPX2 LSG1 TRIO APPBP2 CUX1 RASSF3 MED13 SPIDR EPB41L2 OTUD7B
ZFAND6 AP5S1 LAMP2 TRERF1 PPP4R3B NFIA ANO10 WNK1 STXBP1 POLR1D CD44 LPP DTX2 MBD5 MIPEP MIER3 VEZT CD81 MAVS MUSK MYO1B AEN RBBP7 DNM3 AKR1C2
MEF2A MYOF RFX3 NEK9 MEGF8 ACTN1 PEMT RSPO3 CEMIP2 CAPN2 AIFM1 WDFY3 SCD SNAPC1 ROCK2 PLPP1 HPGD CSTF3 CXCL5 EBF1 EGFR COX7A2 CDPF1 SLC35F6 TUFM
USO1 EIF4EBP2 TASOR2 EXOC4 TRAM1 SLC16A5 PTPRJ ZFYVE16 KDM2A CLU RTN4 PKM FDPS SRGN JKAMP APTX LRRFIP1 RICTOR ARSD SLC35F3 RNF10 EMC7 PPP1R12A BNC2 ENO1
RRM2B TXNRD1 PPP3CA MSR1 PCDHB16 NUDCD1 CLIP1 CRTAP UBE2H CDKL5 PDE7B LLGL1 RNF103-CHMP3 TAMM41 SMYD3 DTNB RPL13A AHNAK2 PCNX4 FGFR4 TGFBR3 CAVIN1 STAM2 TEAD1

Down-regulated or lower (500):
ANKIB1, NUDCD3, FN1, ATAD2, CUL5, PRKDC, KRT8, NF1, FAM219A, MIPOL1, COPB1, IARS1, TUBB, GNPDA1, GPHN, SLC4A4, CAND1, HSP90B1, HDLBP, SMARCA4, NOL10, MYRF, REV1, SPNS1, EPC1,
PHKB, METTL16, SLC12A2, SNRPB, CSNK1D, ARIH1, INTS2, SND1, PLEKHA7, TLK1, SHTN1, UBAP2, PHF20, CALU, SQSTM1, MYO5A, PM20D1, MCM6, GPC6, EEIG1, PSD3, ZNF33A, FANCL, EMSY, TTC28,
LETMD1, FAM168A, SLC25A2, SMC3, FAF1, PRIM2, TTLL10, GNE, TCF20, TC2N, ATP2A2, FARP1, PHIP, BRCA1, AQR, ACER3, KANSL1, USP34, LIMS1, PKN1, CHFR, SPAG9, HP1BP3, SCMH1, PSMF1,
DCBLD2, TMPO, CPT1A, ECI1, INVS, STIP1, TOR1AIP2, NFATC3, NUP160, GLYR1, NCOA1, ANXA2, NEO1, ZNF721, PDE8A, GTF3C2, RPS16, HGD, GK5, ASPM, RPLP0, SLC25A43, ABHD12, NCAPD2, ULK4,
MPRIP, SFXN5, GATAD2B, ABL2, TRAP1, HMGA1, DPY19L1, NCOA7, ANKRD44, RRBP1, BMPR1B, GGNBP2, DDX46, WWTR1, PRR11, CENPF, NR1D2, MGAT5, FAM168B, KHDRBS1, SBF2, CSNK2A2, RBM41, LIN9, MCM8,
RPLP1, RNASEK, NSD2, SVIL, NINL, ZFAND3, LMTK2, MIER1, COG7, IMMP1L, DDX56, TOP2A, RBM39, RIN2, OLA1, UQCC1, JMJD1C, UBTF, PPRC1, DAPK1, TFF1, FNBP1L, MIS18BP1, CHPT1, CEP350,
ZNF704, CBFA2T2, VPS53, DHDDS, YWHAB, DSG2, PLEKHH2, INO80, FANCA, LIMCH1, LRP8, BTRC, SEC24A, RAB6A, TRIM33, NCOA6, RPS8, URI1, ADAM17, RPS27A, CHD4, CCNY, PHGDH, COMMD10, KIF18B,
MLEC, BRIP1, ERC1, ABCC1, DIAPH2, MELK, RPL4, SHANK2, HNRNPR, NDUFB9, LCORL, FOXP1, CCDC138, RNF213, TPX2, PPP6R3, MTHFD1L, FUS, RNF216, PER2, MAPK1IP1L, PSMD5, GFPT1, PSMD12, CCT4,
TGOLN2, HPCAL1, CATSPERB, GDI2, RARS1, IGF2BP1, ZNF652, SPRED2, ATAD5, CUL1, MED13L, KHDC4, CEP128, SLC3A2, BCAS3, TFPI, AK3, ALDH3B1, ASH1L, SRSF10, VPS35L, HNRNPC, DNM1, PDIA3, FLNA,
RPL7A, FBXO17, TESC, NRF1, MUC5AC, PARD3B, GLG1, DIAPH3, RBL1, CNTNAP3B, ZNF292, ARFGEF2, NUFIP2, RNF217, TSEN2, GTF2IRD1, NUP107, HOOK3, KIF13B, USP36, MECP2, ANKRD17, LLGL2, NUP188, SLC2A3,
LIN52, AKAP9, MUC5B, THSD7A, PPP1R13B, LSM14A, HIP1, AKAP1, ARHGAP21, MON2, NRP1, ZMIZ1, PTMA, WWOX, RPS14, SRSF4, SUPT16H, RBMX, PRPSAP2, CLSPN, POLK, FANCI, RPL8, TPM3, EPB41L5,
TTC39C, TAGLN2, NQO1, NR4A1, SLC4A7, ICE2, MAPK14, LCLAT1, SLC22A23, PMM2, SERBP1, LPAR1, BTAF1, CD2AP, DTL, SPPL2A, SLC1A5, CKAP5, CENPP, TMEM230, TMEM245, AGAP1, LSM12, SPG11, RUSC2,
RACK1, RPS2, SGMS1, WDR62, PRKCSH, MYDGF, CHD7, SLC22A3, TRAK1, LGR4, KLF3, WDHD1, KNTC1, XPO1, WAC, ST3GAL3, EML4, SSB, LRP5, GMDS, AFG2A, POTEF, CARMIL1, RBM26, PKP4,
WDR44, DNA2, DNM2, PABPC1, RPL18, PSMD1, GKAP1, ABCC3, PLEC, SNRNP70, DCAF6, TMEM184B, SLC45A4, GLIS3, RBM6, CHRNA5, TBL1X, LTBP4, NUP155, BHLHE40, NOP58, FUT8, ARHGAP26, NPAT, ZNF518A,
CHD1, LARP1, RPS11, STK24, NONO, CARHSP1, REST, PCSK6, RPL15, CRIM1, SDCCAG8, VPS72, BRAF, CLASP1, EIF4G2, CHD1L, MTUS1, PLOD1, PTGR1, RFWD3, EIF4A1, CMC1, NBAS, CDK5RAP2, TACC2,
TTL, RBM3, SLC7A11, LRIF1, USP9X, PDS5A, GAREM1, LINGO2, ZSWIM7, MBTPS2, SMAD3, RPS3, WWC1, SAE1, ATAD2B, KCTD20, SETDB1, KIF4A, KMT2A, EIF2B3, RBM15, USP7, KIF14, VIM, USP37,
THRB, ZNF618, TNRC6A, CACNA1D, GIGYF2, UCK2, DEK, FGG, PDE10A, ACBD6, MAP3K20, SETX, DNAH14, RPS5, MYO19, HDAC8, LPGAT1, MTMR3, SMARCC1, MACROH2A1, PPIB, GPATCH8, RRM1, MAP3K3, PMEPA1,
RNF149, COL26A1, BRD3, GABRB3, CEP55, ACBD3, CLNS1A, P3H4, EHMT1, SLC7A6, KRT18, SLTM, EHBP1, SYNE2, FCGBP, RAD51B, CMSS1, MIA2, PRC1, OSBPL3, HSP90AA1, EIF3A, TPM4, SREBF2, CP,
FOSL1, ANP32A, ARHGEF28, PRTG, RHOA, ARRB1, TTC19, TUBA1B, BIRC6, ANKRD11, PDIA4, CTTN, CCDC57, MKI67, SLC38A9, VGLL4, PPM1G, RPLP2, CAP1, CHN1, ZNF644, ATXN1, SRPK1, POU2F1, CYP24A1,
MACROD2, POLR1A, NCOR1, UBE3A, TRPM7, FTL, GAPDH, ALDH3A2, LRPPRC, UBE3C, CTPS2, GCLC, SNRPD2, NFX1, RBM33, RASAL2, AHCY, CAPNS1, SKA2, RHPN2, VPS54, HSPD1, RPS6, PRRC2B, CDKAL1
